MYC KD HUMAN GSE5823 CREEDSID GENE 2075 UP
Homo sapiens, ChEA3 benchmark signatures

Content: genes that go up after a single transcription factor is knocked out, knocked down or overexpressed (GEO study)

Genes (212):
ACO2, ACTC1, ADCY2, ADSL, AFF2, AGPAT1, AGRP, AKAP7, ALOX12B, ARC, ARF5, ASB4, ASH2L, ATOX1, AUTS2, BLOC1S3, BMP5, BOLA1, BRD9, C3, CA9, CALCB, CCDC12, CCL22, CCNG1,
CCT8L2, CD84, CDC14B, CDC42, CDIP1, CEBPB, CELA3B, CERCAM, CHCHD7, CHN2, CNFN, COX16, CSAG3, CXCL9, CYP20A1, CYTIP, DAAM2, DANCR, DDX4, DLEU2, DLX1, DNAAF2, DNAL1, DONSON, DUS3L,
DUSP21, EBPL, EGFL6, EIF2A, EIF2D, EPHB3, FAM167B, FAM171A1, FAM216B, FAM224A, FCAMR, FCAR, FGF6, FIBP, FOS, FRMPD1, GALNT6, GASK1A, GHRLOS, GINM1, GLB1L3, GPAM, GPN1, GPR84, GRB10,
GREM1, GUCY1B2, H3C1, HDAC10, HECW1, HEXA-AS1, HOXA1, HSDL1, HYAL2, HYI, IFNA8, IL6ST, ILF2, IRF2BP1, IRF2BPL, ISL1, KCNJ11, KLK15, KLRC4, L1TD1, LEF1-AS1, LENG9, LHX4-AS1, LINC00327, LINC00467,
LINC00563, LINC01343, LINC01393, LRFN3, LUZP2, LY6H, MBOAT1, MIR210HG, MRI1, MYOD1, MZT1, N4BP2L2-IT2, NBPF1, NDP, NDUFB2-AS1, NDUFC1, NOB1, NOP10, NPIPB5, NTF4, OSM, PCGF5, PGAP4, PHF6, PIP4P2,
POLN, POLR3GL, POM121L10P, POM121L9P, POMT1, PPP1R3E, PRR15, PRR19, PSMG2, PTS, RAB10, RAC3, RARRES1, RBX1, REG3A, REXO1L1P, RFPL2, RGR, RGS7BP, RNF121, RPA4, RPL36, RPP25, SDC1, SDHD,
SELPLG, SHISA5, SLC15A1, SLC16A4, SLC24A2, SLC30A3, SLC37A3, SMYD5, SOX14, SPATC1L, SPNS1, SPSB2, SSR4P1, ST6GALNAC6, SUV39H2, SYNE3, TAPT1-AS1, TCF25, TDRD5, TDRD9, TIGD6, TM9SF4, TMEM128, TMEM185A, TMEM216,
TMEM26-AS1, TMEM61, TMPRSS4, TMSB15A, TMSB4Y, TOGARAM1, TPM2, TPPP2, TPSAB1, TRABD, TRIM8, TSSK3, TST, TTC1, TTTY11, TUBA8, TYSND1, UQCRFS1, VGF, VIPR1, VWA8, WBP1, WDR87, WFDC2, WFDC9,
XAB2, YARS2, ZBTB20-AS1, ZCCHC8, ZFP14, ZNF143, ZNF354C, ZNF417, ZNF581, ZNF646, ZNF709, ZSWIM8-AS1
